Organism: Homo sapiens
Source: Harmonizome dataset NIBR DRUG-seq U2OS MoA Box Gene Expression Profiles
Set type: drug perturbation
Association: gene-drug perturbation associations by differential expression of gene following drug perturbation
Measurement: gene expression by RNA-seq

Increased expression (2):
APRT, TAGLN

Decreased expression (1):
NSMCE3

Gene set: AA-57-CF49_1uM
Dose=1uM, Menadione, Oxidative stress inducer;Vitamin K3;Cell Division Cycle CDC25 Phosphatase Inhibitors targeting GGCX, VKORC1, VKORC1L1 (Novartis, 4055)
Link: https://pubchem.ncbi.nlm.nih.gov/compound/4055
